Silenced gene: RPSA2
Species: Homo sapiens
Database: CM4AI KOLF21J CRISPRi Gene Perturbation Atlas, Harmonizome

Up-regulated genes (253):
TMEM132D, CACNA1S, PLA2G1B, PLA2G4E, SLC38A8, DRD3, NEUROG3, MAS1, KCNE4, CDH5, CD68, PKD1L1, RUFY4, CFAP157, FAM240C, ZNF385A, CPLX1, DEFB134, TACR2, DCAF4L1, MYO1G, PRR18, ISLR, FGD2, FYB2,
NELFA, GTF2H4, WNT11, PAGE2B, PDE1B, USP2, TMEM184B, TOPAZ1, SERPINB5, TMIGD2, IGFL3, KLK5, RNASE9, OR14K1, CATIP, ULBP1, OR52N2, P2RY8, AZGP1, OR14J1, JAML, IFIT1B, C10orf105, LRRK2, QDPR,
OR56B4, STRA8, SLC25A52, KANK1, PCDHA3, CBY2, LRRC38, NPHP1, PHOX2A, KRAS, GPR62, R3HDML, CCDC9B, MTTP, AVPR1B, CYP4F22, GFM2, WNT8A, CACYBP, CLDN5, TCF20, MUSK, CST5, VMO1, H2AX,
LAMP3, CDSN, DDX4, TRIM33, GALNT5, PIH1D1, DEFB135, CCN2, CTIF, ZNF593OS, ZC3H11D, PARP16, GFI1, P2RY13, SLC25A14, POM121, PARP6, PRSS57, SNX13, NOTCH2NLB, TCN1, ARHGAP36, MARCHF6, C2CD3, PRSS54,
FOXC2, TBC1D3L, CD244, SPMIP3, AKR1C2, TENT4A, SPMIP10, CX3CR1, SKOR2, SLC7A5, DGKA, C20orf173, MOG, UTS2R, PRSS21, CPED1, C2orf66, FPR2, MARCO, VASN, PCDHGA12, MCHR1, CCDC90B, IL31RA, RERGL,
TRPC7, TMEM68, EHD3, TAT, FAM167A, OR9H1, ANGPTL6, OR51B2, FCHSD1, H3C14, PRODH, AGO4, SPMIP1, ACKR2, SCIN, SLC47A2, INKA2, FGF9, CEP83, SLA, MAP1LC3C, SAMD9, LOC124909439, EFCAB10, TARM1,
SVEP1, APOL1, TDRD10, OR2AT4, SULT6B1, CIMAP2, P2RX3, CA6, TLX2, SEC23A, LRRTM2, ANKRD35, YEATS4, MAG, SERPINB4, BOLA2, TTC24, WNT7B, CHRNA1, OR52N5, USP45, TMPRSS6, NENF, WDR55, OR14A2,
NLRP3, IDH3A, PTPN7, OR52E5, PCDHB7, GATA3, CSRP3, TMEM40, ERICH4, CXCR6, FITM1, UBAP1, SPAG8, CFHR5, UMOD, MPO, NANOS3, CSNK2A2IP, KLLN, ABCA9, NPFF, TYR, HSD11B1, ITGAL, ADAMTS13,
IFT57, C3orf22, PHOSPHO1, C10orf90, RGS8, AKAP3, MUC20, CPA2, EXOG, OTOR, MEIG1, CCSER2, NOTCH2NLA, KLK6, SGCZ, PTPN20, MUC22, NXPE2, PSD2, FAM110D, MMP12, MYH13, MGAM2, SEC14L3, PITX1,
OTUD6A, SPINK7, CHL1, FSD2, KDM4D, KCNJ15, RIPPLY2, NT5C1B, SERPINB3, DISC1, VXN, TMEM275, SUPT6H, PENK, TNFRSF14, TSPAN8, OXER1, CD79A, CHRND, BTBD19, WFDC13, CBX7, ARL9, ANKRD62, TMEM86B,
PROC, MSX1, LOC128125822
